Rosiglitazone_NCI-H596
Homo sapiens, Harmonizome dataset Tahoe Therapeutics Tahoe 100M Perturbation Atlas

Rosiglitazone perturbation in NCI-H596 cell line (Tahoe Therapeutics)

Set type: drug perturbation
Association: gene-drug perturbation associations by differential expression of gene following drug perturbation
Measurement: gene expression by RNA-seq

Increased expression (93):
- PDE4D (phosphodiesterase 4D)
- AKAP12 (A-kinase anchoring protein 12)
- NAMPT (nicotinamide phosphoribosyltransferase)
- FNDC3B (fibronectin type III domain containing 3B)
- SPTBN1 (spectrin beta, non-erythrocytic 1)
- AKAP13 (A-kinase anchoring protein 13)
- SQSTM1 (sequestosome 1)
- PTMA (prothymosin alpha)
- HSP90AA1 (heat shock protein 90 alpha family class A member 1)
- B4GALT5 (beta-1,4-galactosyltransferase 5)
- HIF1A (hypoxia inducible factor 1 subunit alpha)
- KTN1 (kinectin 1)
- ACSL3 (acyl-CoA synthetase long chain family member 3)
- HSP90B1 (heat shock protein 90 beta family member 1)
- USP9X (ubiquitin specific peptidase 9 X-linked)
- GBE1 (1,4-alpha-glucan branching enzyme 1)
- ASPH (aspartate beta-hydroxylase)
- ANXA2 (annexin A2)
- GRB10 (growth factor receptor bound protein 10)
- YWHAG (tyrosine 3-monooxygenase/tryptophan 5-monooxygenase activation protein gamma)
- NAP1L1 (nucleosome assembly protein 1 like 1)
- S100A6 (S100 calcium binding protein A6)
- FAM13A (family with sequence similarity 13 member A)
- LMTK2 (lemur tail kinase 2)
- PTK2 (protein tyrosine kinase 2)
- MYH9 (myosin heavy chain 9)
- MKLN1 (muskelin 1)
- VEZT (vezatin, adherens junctions transmembrane protein)
- YWHAE (tyrosine 3-monooxygenase/tryptophan 5-monooxygenase activation protein epsilon)
- B2M (beta-2-microglobulin)
- HELZ (helicase with zinc finger)
- UGCG (UDP-glucose ceramide glucosyltransferase)
- RNF145 (ring finger protein 145)
- ERRFI1 (ERBB receptor feedback inhibitor 1)
- KMT2C (lysine methyltransferase 2C)
- COL8A1 (collagen type VIII alpha 1 chain)
- RIOK3 (RIO kinase 3)
- FTH1 (ferritin heavy chain 1)
- PPFIBP1 (PPFIB scaffold protein 1)
- RLF (RLF zinc finger)
- ERBIN (erbb2 interacting protein)
- ELL2 (elongation factor for RNA polymerase II 2)
- ZNF207 (zinc finger protein 207)
- LDHA (lactate dehydrogenase A)
- RORA (RAR related orphan receptor A)
- ATP13A3 (ATPase 13A3)
- HSPD1 (heat shock protein family D (Hsp60) member 1)
- SPOCK1 (SPARC (osteonectin), cwcv and kazal like domains proteoglycan 1)
- ZFAND3 (zinc finger AN1-type containing 3)
- TMSB10 (thymosin beta 10)
- VIM (vimentin)
- BZW1 (basic leucine zipper and W2 domains 1)
- RUNX1 (RUNX family transcription factor 1)
- SBF2 (SET binding factor 2)
- TBC1D12 (TBC1 domain family member 12)
- FAM107B (family with sequence similarity 107 member B)
- GPHN (gephyrin)
- PTPN12 (protein tyrosine phosphatase non-receptor type 12)
- KMT2E (lysine methyltransferase 2E (inactive))
- KANSL1 (KAT8 regulatory NSL complex subunit 1)
- HNRNPA2B1 (heterogeneous nuclear ribonucleoprotein A2/B1)
- EPS8 (EGFR pathway substrate 8, signaling adaptor)
- CNOT4 (CCR4-NOT transcription complex subunit 4)
- LOC112694756 (uncharaterized LOC112694756)
- DSCAM (DS cell adhesion molecule)
- NDRG1 (N-myc downstream regulated 1)
- PABPC1 (poly(A) binding protein cytoplasmic 1)
- UBE2K (ubiquitin conjugating enzyme E2 K)
- YWHAZ (tyrosine 3-monooxygenase/tryptophan 5-monooxygenase activation protein zeta)
- CXCL8 (C-X-C motif chemokine ligand 8)
- DST (dystonin)
- MYO1E (myosin IE)
- BIRC6 (baculoviral IAP repeat containing 6)
- ERC2 (ELKS/RAB6-interacting/CAST family member 2)
- MMAB (metabolism of cobalamin associated B)
- EZR (ezrin)
- HSPA5 (heat shock protein family A (Hsp70) member 5)
- ITGB1 (integrin subunit beta 1)
- IGF1R (insulin like growth factor 1 receptor)
- IPO7 (importin 7)
- PRRC2C (proline rich coiled-coil 2C)
- RBM39 (RNA binding motif protein 39)
- PARD3 (par-3 family cell polarity regulator)
- PITPNC1 (phosphatidylinositol transfer protein cytoplasmic 1)
- GARS1 (glycyl-tRNA synthetase 1)
- CALR (calreticulin)
- PJA2 (praja ring finger ubiquitin ligase 2)
- FNDC3A (fibronectin type III domain containing 3A)
- DCBLD2 (discoidin, CUB and LCCL domain containing 2)
- HSP90AB1 (heat shock protein 90 alpha family class B member 1)
- MT2A (metallothionein 2A)
- FTL (ferritin light chain)
- HNRNPC (heterogeneous nuclear ribonucleoprotein C)

Decreased expression (73):
- EXT1 (exostosin glycosyltransferase 1)
- TPT1 (tumor protein, translationally-controlled 1)
- HMGA2 (high mobility group AT-hook 2)
- MYCBP2 (MYC binding protein 2)
- VCL (vinculin)
- SMYD3 (SET and MYND domain containing 3)
- HDLBP (high density lipoprotein binding protein)
- CD55 (CD55 molecule (Cromer blood group))
- LAMB3 (laminin subunit beta 3)
- TRIO (trio Rho guanine nucleotide exchange factor)
- AGAP1 (ArfGAP with GTPase domain, ankyrin repeat and PH domain 1)
- IMMP2L (inner mitochondrial membrane peptidase subunit 2)
- PHLDB2 (pleckstrin homology like domain family B member 2)
- DIAPH2 (diaphanous related formin 2)
- DOCK4 (dedicator of cytokinesis 4)
- FN1 (fibronectin 1)
- STC1 (stanniocalcin 1)
- PDE10A (phosphodiesterase 10A)
- RBM25 (RNA binding motif protein 25)
- ZNF292 (zinc finger protein 292)
- RPL23 (ribosomal protein L23)
- IGF2 (insulin like growth factor 2)
- ENO1 (enolase 1)
- SAMD4A (sterile alpha motif domain containing 4A)
- RPS25 (ribosomal protein S25)
- RABGEF1 (RAB guanine nucleotide exchange factor 1)
- NALF1 (NALCN channel auxiliary factor 1)
- LOC102724023 (glutamine amidotransferase class 1 domain containing 3B)
- ATP2B1 (ATPase plasma membrane Ca2+ transporting 1)
- KIF5B (kinesin family member 5B)
- SIPA1L3 (signal induced proliferation associated 1 like 3)
- PRKCA (protein kinase C alpha)
- NAV2 (neuron navigator 2)
- RPS19 (ribosomal protein S19)
- GOLGA4 (golgin A4)
- MORF4L2 (mortality factor 4 like 2)
- RBPJ (recombination signal binding protein for immunoglobulin kappa J region)
- IGFBP3 (insulin like growth factor binding protein 3)
- EFNA5 (ephrin A5)
- TXNIP (thioredoxin interacting protein)
- CDH13 (cadherin 13)
- RPLP1 (ribosomal protein lateral stalk subunit P1)
- ERO1A (endoplasmic reticulum oxidoreductase 1 alpha)
- PSD3 (pleckstrin and Sec7 domain containing 3)
- EEF2 (eukaryotic translation elongation factor 2)
- ETNK1 (ethanolamine kinase 1)
- SLTM (SAFB like transcription modulator)
- RPL34 (ribosomal protein L34)
- TBC1D8 (TBC1 domain family member 8)
- RICTOR (RPTOR independent companion of MTOR complex 2)
- GAPDH (glyceraldehyde-3-phosphate dehydrogenase)
- PDLIM5 (PDZ and LIM domain 5)
- FLNB (filamin B)
- ANKRD12 (ankyrin repeat domain 12)
- UBE2D3 (ubiquitin conjugating enzyme E2 D3)
- HNRNPU (heterogeneous nuclear ribonucleoprotein U)
- SLC2A3 (solute carrier family 2 member 3)
- CANX (calnexin)
- RPLP2 (ribosomal protein lateral stalk subunit P2)
- MYOF (myoferlin)
- RPS6 (ribosomal protein S6)
- MCL1 (MCL1 apoptosis regulator, BCL2 family member)
- PKM (pyruvate kinase M1/2)
- VMP1 (vacuole membrane protein 1)
- POTEF (POTE ankyrin domain family member F)
- RPS8 (ribosomal protein S8)
- USP47 (ubiquitin specific peptidase 47)
- RPL26 (ribosomal protein L26)
- KYNU (kynureninase)
- RPL11 (ribosomal protein L11)
- RPS12 (ribosomal protein S12)
- PLOD2 (procollagen-lysine,2-oxoglutarate 5-dioxygenase 2)
- RPL37A (ribosomal protein L37a)
